CPC014 HT29 6H-BRD-U29336476-10.0
Homo sapiens, Enrichr library LINCS L1000 Chem Pert

Set type: genes differentially expressed after treatment with a drug or compound
Resource: https://clue.io/

Up-regulated or higher (85):
ACKR4 ADCYAP1 AIRIM AKAP13 AKAP8L ANKRA2 APOE APPBP2 ARHGAP28 AVEN BAP1 BCL7C C11orf71 C2CD2L CALU CAPG CAPN10 CAPN9 CAPZA2 CCHCR1 CD40 CDC40 CDKL3 CEP68 CFH
CLEC4A CLU COCH COL4A3 CRISP1 CSF2RA CXCL11 CYLD DCAF11 DCLK1 DICER1 DIMT1 DPM2 DSG2 ENDOU ENSA ETV2 EZH1 FOXC2 HEBP1 HIGD1B HLTF HSP90B1 HSPG2 HSPH1
HTR5A IDH3B IFI44L IL12A ITPR1 KCND3 KCNMA1 KDM6A KERA LAMB4 LEPR LY75 MEAK7 MELK MIA2 NFIB NOTCH1 NOX4 NOX5 NRXN2 ODR4 P4HTM PARD3 PHGDH PPIA
PPP1R7 PRCP PRDM2 RBMX SORBS3 TADA3 TAF4 TM9SF3 USP1 WFDC8

Down-regulated or lower (71):
DDT, CDK6, ATP6V1D, MACF1, ARHGEF12, ADK, GNPDA1, ATG2B, GPAA1, CDK5RAP3, APOBR, MRPL19, ATXN7L1, CISD1, PRR15L, BAHCC1, DPP6, TMCO1, FGFR2, FUBP1, GUF1, BCR, DOCK9, LPGAT1, CBS,
CTTN, AOX1, NUSAP1, AKR7A3, APEH, ALX3, RBM6, HLA-DRA, AURKA, MTCL1, HSD17B11, IFNA2, F2R, GNG11, CCNT2, UBE3C, AKR1C1, ASMT, RANBP9, BEX4, PCM1, JMJD6, EXTL3, SMNDC1, ACTA2,
GAD1, CENPM, FKBP4, NIPSNAP1, PSMD10, GAR1, AK2, CSNK1A1, ARNT2, SGF29, CREBBP, NPRL2, BMP1, CASP3, CEP57, GINS1, HNRNPH2, CLN5, ATP9A, DAXX, CLK4
